# DACH2

Organism: Homo sapiens
Source: CM4AI KOLF21J CRISPRi Gene Perturbation Atlas, Harmonizome

Up-regulated genes (251):
CATSPERZ PRDM16 TBC1D3I OPA3 LAPTM5 MAEL B3GALT4 SPMIP5 SLC22A13 KLHL8 VWC2L IQSEC1 UBR4 TSPAN32 CXCL16 TTC22 ETV3L MUC16 H1-2 ADAM8 DECR2 PRH2 B3GNT6 ORM1 SLC6A1
FYB1 FOXJ3 ST6GALNAC1 PSMF1 AMBP SIRPG TNFSF10 TNFSF15 CDKN2C HK3 DYRK2 CLEC17A MYADML2 OTOS CPED1 S100A1 CLEC2A ERAS MCUB TOPAZ1 ASXL1 PTPRM PALMD NDST4 P2RY6
FZD1 MYF6 PARVG PAIP1 XRCC5 KLK15 RASD1 BNIPL ACTN4 CX3CR1 ASGR2 DHRS9 POU4F1 GJA9 EPM2AIP1 PRRX1 RHAG C1orf21 CCDC83 GLIPR1 CCDC185 RGCC ABCC9 SLC17A8 UBE2D4
IL5RA HP1BP3 PLGLB2 KCNA6 PLCH2 FAM153A SYNJ1 F2R AGR2 CRTAM NFATC2IP WFDC9 CHIT1 ALLC PAK3 TREH ATP5MK CCDC17 MNX1 HTR3C THRSP ATP11B CREG2 SCRT2 TMEM119
H3C3 CLXN LY6G6C ABCD3 ZSCAN29 SLC16A10 TEX29 AHNAK WFDC8 APOBEC3A TMEM191B SCRG1 PRM1 GALNTL5 UTS2 ZNF596 SCG2 RASAL3 NRSN1 CERS2 KCNJ1 TPBGL SERPINB13 ITGBL1 ANKEF1
CXCR4 EVI2A AGBL4 C16orf78 PRAP1 SLC22A10 KLHL6 ABCA8 SCML4 CD274 GREP1 PRSS21 INSM1 CYP4A22 OR5H14 NCF1 PSD2 EBI3 PUM2 PITX2 TMEM88 CST1 C1orf146 SAMD13 VPS54
UNC5B PCBP3 CITED1 RETNLB NIM1K HMGB3 LAMB4 CCL25 STS ZNF33B PGR TEX26 RGPD4 GPR83 TFCP2 DNAH12 TNNT2 PGA3 ABCB11 GOLGA8R IL4 PRMT3 CPLX3 IL23R CALML6
INSYN2A S100P SCYL1 NWD2 TEX53 C5AR1 ARFGEF1 ZIC4 BAHCC1 ASB18 GALR2 NCR3 DYTN CRX ACLY EPO GIPC3 PTP4A3 APOD TAAR1 CD6 ZNF628 PVRIG PAPSS2 P2RX1
ACE2 HHLA1 TRIM64 S100A2 SPINK9 ASB12 NEU4 C20orf202 PHGR1 ZDHHC24 NPPB NDRG1 OR2D2 SGPP2 ZC3H12C B4GALT6 MMP20 PLAAT2 CWH43 UTP15 CTAGE4 OR2A25 CDC50B ART4 OVOL1
ZNF106 GFPT2 OR9Q1 FAM135B SETSIP CRYBA4 GGT6 BSND GOLGA6B LRG1 CCL27 SENP5 PFN4 MS4A15 SERPINB5 OR52P1 NPFFR1 LRP2BP EMILIN1 CEBPE SPRR1B MYO10 SLC46A2 ASCL5 ILKAP
ANXA13
